NPBWR1 knockdown 96h MCF7
Homo sapiens, Enrichr library L1000 Kinase and GPCR Perturbations

Set type: genes differentially expressed after knockdown, knockout, mutation or overexpression of the named gene
Resource: https://clue.io/

Up-regulated or higher (300):
ABCD3, ABHD5, ABR, ADD1, ADGRG1, AKAP1, AKAP8L, ALDOAP2, APBB2, APC2, APLNR, APOBEC3F, APOL3, APOL5, ARHGAP44, ARHGEF15, ARHGEF2, ARSD, ASCL3, ASMTL-AS1, ATP5PF, ATXN3, B4GALT7, B9D2, BCO1,
BFSP2, BMP15, BNIP3, BRD7P3, BRWD1, C5orf22, CA5A, CACNA1I, CAPN10, CARD14, CBLIF, CC2D1A, CCNI, CCT6B, CDH9, CEACAM5, CEBPE, CERNA1, CGGBP1, CHRM5, CIB1, CMKLR2, COA4, COL19A1, CORT,
COX10, COX4I1, COX6A1, CTAGE11P, CTSK, CYP2A7, CYP2A7P1, CYP2F1, DGKQ, DIAPH2-AS1, DMWD, DNAH6, EDA, EEA1, EEF1A1, EEF1A2, EIF3I, ELMO2, ENGASE, ENPEP, EPB41L5, EPHA7, EPM2A, EPN2, EVI5,
EXD3, EXOC3, FABP3, FAM90A1, FASLG, FBXW10B, FLJ21369, FNBP1L, FOXE3, FRMD1, FUT6, FZD1, G3BP1, GABPA, GABRA3, GFRA4, GGNBP2, GIGYF2, GLP1R, GLP2R, GNAT1, GNL3L, GPATCH8, GPR173, GPR85,
GRIN2B, GRK1, GTF2E2, GTPBP2, HCLS1, HCRTR1, HHLA2, HIF1A, HIF3A, HIGD1B, HLA-DRB6, HLA-F, HMGA2, HNRNPA3P1, HOXD12, HOXD9, HR44, HRH4, HTR6, HUWE1, IBTK, IDO1, IFIH1, IFNA14, IFRD1,
ITGA2, KALRN, KCNH6, KCNK13, KIAA0087, KIAA0509, KIAA1549L, KIF26B, KIR3DL1, KIRREL1, KLHL25, KLK12, KLRA1P, KPNA6, KRT37, KRTAP2-4, KRTAP5-8, LMF1, LOC100505960, LOC441204, LOC647070, LPO, LRRN2, LZTS1, MAFG,
MAP1A, MAP4K1, MEAK7, MOB4, MRNIP, MRPL52, MSH3, MSTN, MTG1, MTMR3, MTREX, MYEF2, MYO15A, MYT1L, MZT2A, NGB, NIPBL, NLGN1, NMBR, NOD1, NOS3, NPHP1, NPY2R, NPY6RP, NR1H4,
NUCB2, NUP58, NYX, OPHN1, OPN1SW, OR10C1, OR10J1, OR2B2, OR2H2, OTOF, PARP4, PCDH11X, PCYT2, PDE10A, PDE12, PDE7B, PDGFB, PHKA2, PIEZO1, PIGK, PKP2, PLA2R1, PLCD1, PLEKHA2, PLP2,
PMS2P4, POLL, POU3F4, POU6F2, PPBPP2, PPP1R14D, PPP2R5A, PREX2, PRKN, PSMA7, PSORS1C1, PTPN1, PTTG2, PURG, RAB1B, RAMP2, RAPSN, RAVER2, RBKS, RBM10, RBMY2FP, RCOR3, RDH5, RERGL, RIOK3,
RIT2, RNF17, RNF187, ROGDI, RPL36, RPL7, RRP8, S100A5, S100G, SCAND2P, SDHB, SEMA3F, SEPTIN4, SETD4, SH3BGR, SLC12A3, SLC19A4P, SLC45A2, SLC5A4, SLC6A6, SLC9A5, SLK, SMG7, SMG7-AS1, SNX15,
SP110, SPEG, SRCAP, SSTR3, ST20, STAM2, STK38L, STRA13, SUMO2, SYNPO2L, SYT5, TACR1, TAS2R3, TAS2R7, TBC1D29P, TBR1, TCL6, TECTA, TEK, TEX264, TGFA, TMC6, TMC7, TMED1, TMEM223,
TMPRSS11D, TPM2, TRAPPC9, TRIM46, TSC1, TSSK2, TTTY2, UCP1, USP29, VAMP5, VPS13B, VPS50, VPS53, WFDC8, WHR1, ZC3H7B, ZCCHC10, ZNF214, ZNF484, ZNF611, ZNF688, ZNF702P, ZNF710, ZNF835, ZSCAN32

Down-regulated or lower (300):
KSR1, COLGALT1, TMED2, KRT35, PDS5B, HJURP, TMEM184C, CD72, PYGO1, TRA2B, TMEM230, RNASEH2B, QRICH1, ARSB, SMAD5-AS1, SRRM1, GPN1, PPP1R3A, TAF4, HNRNPR, POLR2I, ICAM4, ECH1, TMEM40, KLK3,
PIGT, SPCS1, TCP1, UBE2M, TGFBR2, SLC49A3, KANK3, TLE1, TRIM66, MSH6, SORBS3, ORAI2, TMEM8B, BUB1, CCKAR, SRR, PKMYT1, NUP85, PRKAR2A, CHD3, GTF2A2, E2F1, SLC19A1, MYO1B, CTNND1,
KIF3C, NLGN4Y, ADAM11, ARHGAP11A, REV1, GNPDA1, DDX24, CENPF, SPTBN1, REEP2, PLPPR2, SRM, OCLN, AKR7A3, ZNF134, SRD5A1, PPIEL, EXOG, RBM7, CHAF1A, SETD1B, ITGAE, PDLIM4, CASP10, TMEM50A,
LAMP1, RPP38, FAM50B, INPP4B, MTHFD1, VPS11, OPRD1, ABCB8, CPSF6, UBA3, REST, NBR1, HSD17B3, ZDHHC3, SARDH, SLC35A1, ASPM, PARD6B, ADNP2, CHRNB4, PBK, BRF1, DCX, RPA1, CHEK2,
MLH3, TIMM50, DSN1, H2BC21, TBC1D17, PMEL, DPH2, OPRM1, PGAP6, BLCAP, GRINA, FHIP2B, IFNGR2, NUBP2, FBXO24, MAPKAPK3, UBTF, DLEU2, ZMIZ2, OPRL1, PIGB, TIMELESS, NTRK1, CSK, ZNF10,
CDKL5, LILRA5, MFAP3L, SLC4A1AP, PAK1IP1, ZNF221, ZNF226, H2BC13, MYD88, RBPJ, WRAP53, SLC15A1, SPAG5, POLE2, RPH3A, MAPK13, AARS1, CACNA1F, NPDC1, CDK5R2, ERCC3, DNM1L, SS18L2, ATXN7L1, CSTF2T,
GJA9, ZNF200, ENTPD5, MAP4K3, ANGPTL7, SSTR1, RBMS3, ZMYM3, KLRD1, DGCR5, HOOK2, COPS7B, PRRG2, TRPM4, WDR4, FAM153A, MOGS, FBXO42, SPIB, MTERF1, DDX42, SNTB2, SLC35B1, CSNK1G2, CYB561D2,
RAD9A, CHRNA6, TAB2, EIF2D, PCMT1, ZFTA, POLR2D, BZW2, METAP2, GALK1, CD160, CHAF1B, HTATIP2, LTBP3, PAX2, CBARP, PCNA, PACC1, PGRMC1, PML, NRF1, RTF1, XRCC5, LRP5L, HS3ST3B1,
DCTD, DENND6B, CDC25A, G6PC1, PGD, SECTM1, LRRC14, CFP, IL37, SNRNP27, CDK4, FRK, MCPH1, RNF146, CTDSP2, NKX2-8, TUBGCP3, TRAM1, YME1L1, PAGR1, CRYGC, CUL3, DCLRE1B, C2CD2L, SNX19,
METTL4, ATG12, LBR, NHP2, PRPS1L1, RAB3B, OLFM1, TRMT61B, ELAC2, FSHB, KIF2C, STK16, GHRHR, ERG28, MYCBP, SYNGR3, TBX19, SCML2, MMRN1, NXPE3, RALGPS2, RPS3, RBM42, KLHDC3, PTGES3,
PPIP5K2, STUB1, OS9, CTNS, POLR1F, TUBB1, XPO1, ZNF813, SERPINF1, TTLL4, CSN3, SLC5A6, WEE1, RPN1, RPSA, ITPRID2, INTS1, YIPF1, SNAPC2, CRBN, CORO1B, PPEF1, GDE1, KPNA3, SH3BP2,
PIMREG, COQ3, UBR7, CADM4, NEURL1, KIF14, P3H3, KRT38, MOS, BTD, MXD4, COPS2, SH2D4A, GOLGA3, RCL1, CSNK1G1, TLL2, NFYA, ZNF12, DPEP2, CSPG5, RBM8A, ADRB3, CCN3, GLUD2
